Compound: Prestwick-857
Species: Homo sapiens
Database: DSigDB
Evidence: expression signature from Connectivity Map microarrays

Down in PC3 cells (4):
- ZNF652 (zinc finger protein 652)
- ATM (ATM serine/threonine kinase)
- GNL3L (G protein nucleolar 3 like)
- GINS4 (GINS complex subunit 4)
